# Genes Up-Regulated In HD Vs Control iPSCs After 130 D Of Differentiation GSE109534

Organism: Homo sapiens
Source: Enrichr library HDSigDB Human 2021
Set type: gene signatures collected for Huntington's disease research
Resource: https://www.hdinhd.org/

Genes (14):
ALG10, ALG10B, DHCR24, FDFT1, GAREM1, H2BC18, PLA2G3, RASL11B, RNF182, RUMY1, RUMY2, RUMY3, RUMY4, SHOX2

Study: GSE109534
